AB-71-VZ28_0.1uM
Homo sapiens, Harmonizome dataset NIBR DRUG-seq U2OS MoA Box Gene Expression Profiles

Dose=0.1uM, Albuterol, beta2-Adrenoceptor Agonists targeting ADRB2 (Novartis, 2083)

Link: https://pubchem.ncbi.nlm.nih.gov/compound/2083
Set type: drug perturbation
Association: gene-drug perturbation associations by differential expression of gene following drug perturbation
Measurement: gene expression by RNA-seq

Increased expression (41):
- GAPDH (glyceraldehyde-3-phosphate dehydrogenase)
- RPL31 (ribosomal protein L31)
- STOML2 (stomatin like 2)
- RHOG (ras homolog family member G)
- PKIG (cAMP-dependent protein kinase inhibitor gamma)
- PFN1 (profilin 1)
- PPDPF (pancreatic progenitor cell differentiation and proliferation factor)
- FBXW5 (F-box and WD repeat domain containing 5)
- ATOX1 (antioxidant 1 copper chaperone)
- PGP (phosphoglycolate phosphatase)
- IMPDH2 (inosine monophosphate dehydrogenase 2)
- MLF2 (myeloid leukemia factor 2)
- TINAGL1 (tubulointerstitial nephritis antigen like 1)
- SNRPB (small nuclear ribonucleoprotein polypeptides B and B1)
- UCK2 (uridine-cytidine kinase 2)
- KRT81 (keratin 81)
- RPS15 (ribosomal protein S15)
- SPCS1 (signal peptidase complex subunit 1)
- LGALS3BP (galectin 3 binding protein)
- COPZ1 (coat protein complex I subunit zeta 1)
- GRINA (glutamate ionotropic receptor NMDA type subunit associated protein 1)
- LBHD1 (LBH domain containing 1)
- LSM7 (LSM7 homolog, U6 small nuclear RNA and mRNA degradation associated)
- ADRM1 (ADRM1 26S proteasome ubiquitin receptor)
- EIF5AL1 (eukaryotic translation initiation factor 5A like 1)
- EIF3K (eukaryotic translation initiation factor 3 subunit K)
- RPS7 (ribosomal protein S7)
- MYL12B (myosin light chain 12B)
- ATP5PF (ATP synthase peripheral stalk subunit F6)
- RNF181 (ring finger protein 181)
- LPCAT4 (lysophosphatidylcholine acyltransferase 4)
- BLVRB (biliverdin reductase B)
- TRAP1 (TNF receptor associated protein 1)
- PSMB2 (proteasome 20S subunit beta 2)
- PRR11 (proline rich 11)
- PSMB5 (proteasome 20S subunit beta 5)
- RPL35A (ribosomal protein L35a)
- DDIT4 (DNA damage inducible transcript 4)
- ZNF740 (zinc finger protein 740)
- CD151 (CD151 molecule (Raph blood group))
- TBCB (tubulin folding cofactor B)

Decreased expression (14):
RPS12, ATP6AP1, CCDC167, TPI1, NME1-NME2, DHRS2, NFKBIA, RPS17, WWOX, LAMTOR4, EIF1, RAB11FIP5, TTC7A, RPL11
